Gene set: trichlormethiazide-3337
Species: Homo sapiens
Database: Harmonizome dataset CMAP Signatures of Differentially Expressed Genes for Small Molecules
Set type: small molecule perturbation
Association: gene-small molecule associations by differential expression of gene following small molecule perturbation
Measurement: gene expression by microarray

Increased expression (98):
AGAP2 ALOX5 AQP3 ASIC1 ATP11A ATP2A1 BLTP1 C1QTNF1 CLCA1 CLSTN3 CNTNAP2 DMPK EPHB2 ERG28 FKRP FLJ11710 FST FZR1 GK GNL3L GPD2 GPER1 GPRIN2 GYPB GZMK
HCAR3 HLA-DQA1 HOXB5 ICOSLG IGKV3-20 IL1B IL1RN INPP4A KCNG1 KIR2DS1 L3MBTL1 LAMA2 LAMC2 LDLRAD4 LONRF3 LRCH4 MX1 NBR2 NCF4 NDOR1 NOL10 NOL12 NPC1 NPR3 NR2F1
NT5M NTS NUDT7 NUP188 PCDH1 PDK1 POLM POU6F1 PRDX2 PRKAR2A PRKCE PURA PVR REC8 REM1 RHBDL1 RIF1 RIMS3 SAG SECTM1 SLC11A1 SLC24A2 SLC66A1 SLC6A2 SLC7A2
SNCA SPOCK1 STMN1 STRN STYK1 SUGP1 TCF20 TGFB2 TLK1 TMPRSS4 TNK2 TNPO2 TP63 TRIM2 TSPAN9 TTLL4 VSIG4 WAS WDFY3 WNT2 XAF1 ZNF76 ZSCAN32

Decreased expression (98):
ABCA12, ACTL8, ADGRE5, ASIC3, BAHD1, BMP4, BTBD8, C19orf73, CAMK1, CCDC85C, CDKN2D, CNTN1, CYP4F12, DBF4B, DYSF, DZANK1, EDEM2, ELOVL4, EPHA2, ERCC6, ETNK2, FADS2, FAM53B, FGD1, FLJ22184,
FLT4, GAMT, GCNT2, GNG13, GPR143, GSTT1, H2AC14, H4C4, HIVEP3, HSD17B14, IGFBP6, IQSEC2, KCTD17, KLF3, LAMP3, LHX1, LIME1, LPXN, MACF1, METTL2B, MICAL1, MITF, MMP2, MNX1, MUL1,
NALF2, NOCT, NXPH4, PGBD5, PLCD1, PLCG2, PPP2R3B, PRELID3A, PRODH, RAB30, RECQL4, RELB, RNF43, SEMA4A, SEMA4D, SERPINA5, SGK1, SKI, SLC16A10, SLC38A12, SLC44A1, SMPDL3B, SPIDR, SPTBN2, SYBU,
SYNC, TBC1D2, TBX19, TCTN2, TGFB1I1, TMEM212, TRAIP, TRIM36, TSGA10, UNC119, VAX2, WDR33, WWC2, XAB2, ZBTB22, ZBTB48, ZC3H3, ZFHX3, ZNF10, ZNF358, ZNF442, ZNF606, ZSCAN26
